Organism: Homo sapiens
Source: Harmonizome dataset Tahoe Therapeutics Tahoe 100M Perturbation Atlas
Set type: drug perturbation
Association: gene-drug perturbation associations by differential expression of gene following drug perturbation
Measurement: gene expression by RNA-seq

Increased expression (100):
- FN1 (fibronectin 1)
- COL6A3 (collagen type VI alpha 3 chain)
- FTH1 (ferritin heavy chain 1)
- MYH9 (myosin heavy chain 9)
- ERRFI1 (ERBB receptor feedback inhibitor 1)
- WWTR1 (WW domain containing transcription regulator 1)
- LOX (lysyl oxidase)
- SLC5A3 (solute carrier family 5 member 3)
- PLOD2 (procollagen-lysine,2-oxoglutarate 5-dioxygenase 2)
- ITGA2 (integrin subunit alpha 2)
- ATP13A3 (ATPase 13A3)
- BNIP3L (BCL2 interacting protein 3 like)
- STC1 (stanniocalcin 1)
- MICAL2 (microtubule associated monooxygenase, calponin and LIM domain containing 2)
- HSPA8 (heat shock protein family A (Hsp70) member 8)
- COL3A1 (collagen type III alpha 1 chain)
- LAMC1 (laminin subunit gamma 1)
- YWHAZ (tyrosine 3-monooxygenase/tryptophan 5-monooxygenase activation protein zeta)
- MAP4K4 (mitogen-activated protein kinase kinase kinase kinase 4)
- ARRDC3 (arrestin domain containing 3)
- ANXA2 (annexin A2)
- AMOTL1 (angiomotin like 1)
- FBN1 (fibrillin 1)
- IGFBP7 (insulin like growth factor binding protein 7)
- DST (dystonin)
- ICAM1 (intercellular adhesion molecule 1)
- COL4A1 (collagen type IV alpha 1 chain)
- HSP90AB1 (heat shock protein 90 alpha family class B member 1)
- ANKH (ANKH inorganic pyrophosphate transport regulator)
- SLC39A14 (solute carrier family 39 member 14)
- EEF1A1 (eukaryotic translation elongation factor 1 alpha 1)
- POSTN (periostin)
- SPTBN1 (spectrin beta, non-erythrocytic 1)
- EDIL3 (EGF like and discoidin domains 3)
- YWHAQ (tyrosine 3-monooxygenase/tryptophan 5-monooxygenase activation protein theta)
- BZW1 (basic leucine zipper and W2 domains 1)
- ANO6 (anoctamin 6)
- RPL3 (ribosomal protein L3)
- NFE2L1 (NFE2 like bZIP transcription factor 1)
- ZBTB38 (zinc finger and BTB domain containing 38)
- TOP2A (DNA topoisomerase II alpha)
- ARHGAP29 (Rho GTPase activating protein 29)
- BHLHE40 (basic helix-loop-helix family member e40)
- HIPK2 (homeodomain interacting protein kinase 2)
- BCAR3 (BCAR3 adaptor protein, NSP family member)
- CD44 (CD44 molecule (IN blood group))
- PALM2AKAP2 (PALM2 and AKAP2 fusion)
- SMAD3 (SMAD family member 3)
- HYOU1 (hypoxia up-regulated 1)
- MACF1 (microtubule actin crosslinking factor 1)
- TBX3 (T-box transcription factor 3)
- NT5E (5'-nucleotidase ecto)
- RFX8 (regulatory factor X8)
- MYO10 (myosin X)
- CA12 (carbonic anhydrase 12)
- PRKDC (protein kinase, DNA-activated, catalytic subunit)
- NR3C1 (nuclear receptor subfamily 3 group C member 1)
- APP (amyloid beta precursor protein)
- SFTPA2 (surfactant protein A2)
- AP2M1 (adaptor related protein complex 2 subunit mu 1)
- SRSF4 (serine and arginine rich splicing factor 4)
- SERINC1 (serine incorporator 1)
- PLEC (plectin)
- EIF4H (eukaryotic translation initiation factor 4H)
- LTBP1 (latent transforming growth factor beta binding protein 1)
- DHFR (dihydrofolate reductase)
- GADD45B (growth arrest and DNA damage inducible beta)
- LOC112694756 (uncharaterized LOC112694756)
- NUCB1 (nucleobindin 1)
- SCARB2 (scavenger receptor class B member 2)
- ACSL3 (acyl-CoA synthetase long chain family member 3)
- PLXNA1 (plexin A1)
- UBASH3B (ubiquitin associated and SH3 domain containing B)
- KIRREL3 (kirre like nephrin family adhesion molecule 3)
- HLA-C (major histocompatibility complex, class I, C)
- FRMD6 (FERM domain containing 6)
- KDM7A (lysine demethylase 7A)
- NAV2 (neuron navigator 2)
- LOXL2 (lysyl oxidase like 2)
- TLN1 (talin 1)
- LHFPL2 (LHFPL tetraspan subfamily member 2)
- SLC30A1 (solute carrier family 30 member 1)
- ADAM9 (ADAM metallopeptidase domain 9)
- FAT1 (FAT atypical cadherin 1)
- JAG1 (jagged canonical Notch ligand 1)
- DNAJC10 (DnaJ heat shock protein family (Hsp40) member C10)
- TAOK1 (TAO kinase 1)
- MYOF (myoferlin)
- DSPP (dentin sialophosphoprotein)
- HMGA2 (high mobility group AT-hook 2)
- DNMBP (dynamin binding protein)
- TPX2 (TPX2 microtubule nucleation factor)
- MRPS6 (mitochondrial ribosomal protein S6)
- BIRC3 (baculoviral IAP repeat containing 3)
- ZC3H12C (zinc finger CCCH-type containing 12C)
- STAT1 (signal transducer and activator of transcription 1)
- TMEM167A (transmembrane protein 167A)
- PFKP (phosphofructokinase, platelet)
- RPS6KA2 (ribosomal protein S6 kinase A2)
- OSMR (oncostatin M receptor)

Decreased expression (100):
- COL1A1 (collagen type I alpha 1 chain)
- VIM (vimentin)
- SPARC (secreted protein acidic and cysteine rich)
- TMSB10 (thymosin beta 10)
- NDRG1 (N-myc downstream regulated 1)
- TIMP3 (TIMP metallopeptidase inhibitor 3)
- COL1A2 (collagen type I alpha 2 chain)
- PTMA (prothymosin alpha)
- HSP90B1 (heat shock protein 90 beta family member 1)
- IER3 (immediate early response 3)
- HSPA5 (heat shock protein family A (Hsp70) member 5)
- FTL (ferritin light chain)
- TPM4 (tropomyosin 4)
- DPYD (dihydropyrimidine dehydrogenase)
- TGFBI (transforming growth factor beta induced)
- TRIO (trio Rho guanine nucleotide exchange factor)
- MT2A (metallothionein 2A)
- MARCKS (myristoylated alanine rich protein kinase C substrate)
- PSD3 (pleckstrin and Sec7 domain containing 3)
- MTDH (metadherin)
- HLA-B (major histocompatibility complex, class I, B)
- FNDC3B (fibronectin type III domain containing 3B)
- GAPDH (glyceraldehyde-3-phosphate dehydrogenase)
- CDH13 (cadherin 13)
- RPS8 (ribosomal protein S8)
- GBE1 (1,4-alpha-glucan branching enzyme 1)
- PDE4D (phosphodiesterase 4D)
- COL5A1 (collagen type V alpha 1 chain)
- KCNMA1 (potassium calcium-activated channel subfamily M alpha 1)
- ACTG1 (actin gamma 1)
- RPL35A (ribosomal protein L35a)
- RRBP1 (ribosome binding protein 1)
- ADAMTS6 (ADAM metallopeptidase with thrombospondin type 1 motif 6)
- F3 (coagulation factor III, tissue factor)
- RPS6 (ribosomal protein S6)
- ZBTB20 (zinc finger and BTB domain containing 20)
- RAB2A (RAB2A, member RAS oncogene family)
- RBMS3 (RNA binding motif single stranded interacting protein 3)
- SERPINE1 (serpin family E member 1)
- LRRFIP1 (LRR binding FLII interacting protein 1)
- COL7A1 (collagen type VII alpha 1 chain)
- CALR (calreticulin)
- SBF2 (SET binding factor 2)
- NALF1 (NALCN channel auxiliary factor 1)
- ZC3HAV1 (zinc finger CCCH-type containing, antiviral 1)
- GOLGB1 (golgin B1)
- P4HB (prolyl 4-hydroxylase subunit beta)
- CADM1 (cell adhesion molecule 1)
- SERPINE2 (serpin family E member 2)
- ANKRD11 (ankyrin repeat domain 11)
- EGR1 (early growth response 1)
- GOLGA4 (golgin A4)
- UQCRB (ubiquinol-cytochrome c reductase binding protein)
- TMEM165 (transmembrane protein 165)
- EXT1 (exostosin glycosyltransferase 1)
- CALD1 (caldesmon 1)
- RPS19 (ribosomal protein S19)
- INHBA (inhibin subunit beta A)
- RPL8 (ribosomal protein L8)
- SLC38A2 (solute carrier family 38 member 2)
- PTK2 (protein tyrosine kinase 2)
- PFKFB4 (6-phosphofructo-2-kinase/fructose-2,6-biphosphatase 4)
- ADM (adrenomedullin)
- FOXP1 (forkhead box P1)
- RICTOR (RPTOR independent companion of MTOR complex 2)
- RAB1A (RAB1A, member RAS oncogene family)
- SEMA5A (semaphorin 5A)
- TMEM158 (transmembrane protein 158)
- ABI3BP (ABI family member 3 binding protein)
- CMIP (c-Maf inducing protein)
- TPT1 (tumor protein, translationally-controlled 1)
- SLC25A37 (solute carrier family 25 member 37)
- RPL37A (ribosomal protein L37a)
- CANX (calnexin)
- S100A6 (S100 calcium binding protein A6)
- MYO9B (myosin IXB)
- BBX (BBX high mobility group box domain containing)
- MAML2 (mastermind like transcriptional coactivator 2)
- LIMS1 (LIM zinc finger domain containing 1)
- UBE2E2 (ubiquitin conjugating enzyme E2 E2)
- GNAS (GNAS complex locus)
- ZFAND3 (zinc finger AN1-type containing 3)
- SETD5 (SET domain containing 5)
- AP3B1 (adaptor related protein complex 3 subunit beta 1)
- ATXN1 (ataxin 1)
- ANKRD12 (ankyrin repeat domain 12)
- ZCCHC7 (zinc finger CCHC-type containing 7)
- TTC3 (tetratricopeptide repeat domain 3)
- SEC61G (SEC61 translocon subunit gamma)
- RPS27A (ribosomal protein S27a)
- IFI6 (interferon alpha inducible protein 6)
- CCDC80 (coiled-coil domain containing 80)
- IL6 (interleukin 6)
- ARFGAP3 (ARF GTPase activating protein 3)
- RPL9 (ribosomal protein L9)
- RPL28 (ribosomal protein L28)
- RPL36 (ribosomal protein L36)
- ZSWIM6 (zinc finger SWIM-type containing 6)
- CNTN5 (contactin 5)
- TFPI (tissue factor pathway inhibitor)

Set: Lumateperone (tosylate)_HS-578T
Lumateperone (tosylate) perturbation in HS-578T cell line (Tahoe Therapeutics)
